Gene set: AW-10-0667_1uM
Species: Homo sapiens
Database: Harmonizome dataset NIBR DRUG-seq U2OS MoA Box Gene Expression Profiles
Description: Dose=1uM, Clofibrate (Novartis, 2796)
Link: https://pubchem.ncbi.nlm.nih.gov/compound/2796
Set type: drug perturbation
Association: gene-drug perturbation associations by differential expression of gene following drug perturbation
Measurement: gene expression by RNA-seq

Increased expression (15):
RPL36A-HNRNPH2 VAPA TIMM8B RPS16 NDUFB9 APRT GPC1 TUBB NME1 MYL2 RPS18 VRK1 UBB ATP5F1E RPL11

Decreased expression (3):
- FERMT2 (FERM domain containing kindlin 2)
- SREBF2 (sterol regulatory element binding transcription factor 2)
- SEH1L (SEH1 like nucleoporin)
